Gene list: BRD-A44008656_DOXYLAMINE SUCCINATE_HCC515_24.0_h_10.0_um
Species: Homo sapiens
Database: Harmonizome dataset LINCS L1000 CMAP Signatures of Differentially Expressed Genes for Small Molecules
Set type: small molecule perturbation
Association: gene-small molecule associations by differential expression of gene following small molecule perturbation
Measurement: gene expression by L1000 assay

Increased expression (72):
- 1060P11.3
- ADIRF (adipogenesis regulatory factor)
- ADM (adrenomedullin)
- ALOX5 (arachidonate 5-lipoxygenase)
- AZGP1 (alpha-2-glycoprotein 1, zinc-binding)
- BLNK (B cell linker)
- CAMP (cathelicidin antimicrobial peptide)
- CD200 (CD200 molecule)
- CD40 (CD40 molecule)
- CDC42EP3 (CDC42 effector protein 3)
- CKAP4 (cytoskeleton associated protein 4)
- CLC (Charcot-Leyden crystal galectin)
- CLIC3 (CLIC family member 3)
- COL1A2 (collagen type I alpha 2 chain)
- CTNND1 (catenin delta 1)
- DEFA4 (defensin alpha 4)
- DLK1 (delta like non-canonical Notch ligand 1)
- DNAJB6 (DnaJ heat shock protein family (Hsp40) member B6)
- DNMT3A (DNA methyltransferase 3 alpha)
- FABP4 (fatty acid binding protein 4)
- FGFR2 (fibroblast growth factor receptor 2)
- FRZB (frizzled related protein)
- FSD1 (fibronectin type III and SPRY domain containing 1)
- FXYD3 (FXYD domain containing ion transport regulator 3)
- FZD10 (frizzled class receptor 10)
- FZD5 (frizzled class receptor 5)
- GULP1 (GULP PTB domain containing engulfment adaptor 1)
- HAT1 (histone acetyltransferase 1)
- HBB (hemoglobin subunit beta)
- HK2 (hexokinase 2)
- HLA-DQA1 (major histocompatibility complex, class II, DQ alpha 1)
- HSD11B2 (hydroxysteroid 11-beta dehydrogenase 2)
- HSPA2 (heat shock protein family A (Hsp70) member 2)
- HSPA4 (heat shock protein family A (Hsp70) member 4)
- ID4 (inhibitor of DNA binding 4)
- IPO13 (importin 13)
- ITM2C (integral membrane protein 2C)
- JCHAIN (joining chain of multimeric IgA and IgM)
- LAMP3 (lysosome associated membrane protein 3)
- LGALS4 (galectin 4)
- MEF2C (myocyte enhancer factor 2C)
- MS4A1 (membrane spanning 4-domains A1)
- MX1 (MX dynamin like GTPase 1)
- MYBL1 (MYB proto-oncogene like 1)
- OLFM4 (olfactomedin 4)
- ORC1 (origin recognition complex subunit 1)
- PAPSS2 (3'-phosphoadenosine 5'-phosphosulfate synthase 2)
- PLCB1 (phospholipase C beta 1)
- PLPP3 (phospholipid phosphatase 3)
- PPBP (pro-platelet basic protein)
- PPP1R13B (protein phosphatase 1 regulatory subunit 13B)
- RAB21 (RAB21, member RAS oncogene family)
- RGCC (regulator of cell cycle)
- S100A8 (S100 calcium binding protein A8)
- SCGB1D2 (secretoglobin family 1D member 2)
- SCGB2A1 (secretoglobin family 2A member 1)
- SCGB2A2 (secretoglobin family 2A member 2)
- SLC14A1 (solute carrier family 14 member 1 (Kidd blood group))
- SLC5A3 (solute carrier family 5 member 3)
- SLC6A8 (solute carrier family 6 member 8)
- SLCO4A1 (solute carrier organic anion transporter family member 4A1)
- SPARC (secreted protein acidic and cysteine rich)
- SRGN (serglycin)
- SYNGR1 (synaptogyrin 1)
- TESK1 (testis associated actin remodelling kinase 1)
- TFAP2A (transcription factor AP-2 alpha)
- TMEM158 (transmembrane protein 158)
- TNNT1 (troponin T1, slow skeletal type)
- UBE2J1 (ubiquitin conjugating enzyme E2 J1)
- UBQLN2 (ubiquilin 2)
- XIST (X inactive specific transcript)
- ZNF423 (zinc finger protein 423)

Decreased expression (36):
DDX3Y, ALDH1A1, ALDH3A1, NPY, SLC39A6, PRSS23, ITM2A, EFEMP1, PAK1, COL4A2, BZW2, TSPAN13, AGR2, RPS4Y1, FOSB, IL18, C1S, THBS4, GPX3, RARRES1, BIK, CCN1, BST2, NFIB, TGFBR2,
EFNB2, GAS1, ABCC3, TM9SF3, COL15A1, PIK3R1, FASTKD5, PROM1, BMI1, TENT5A, HOXC6
